# CRCGN015_MCF10A.TP53.M_24H:D18

Organism: Homo sapiens
Source: Harmonizome dataset Carcinogenome Chemical Perturbation Carcinogenicity Signatures
Set type: small molecule perturbation
Association: gene-small molecule perturbation associations by differential expression of gene following small molecule perturbation
Measurement: gene expression by L1000 assay

n-butyl chloride 11.44 um perturbation at 24 h in MCF10A.TP53.M (Carcinogenome)

Increased expression (10):
- CXCR4 (C-X-C motif chemokine receptor 4)
- PIK3CA (phosphatidylinositol-4,5-bisphosphate 3-kinase catalytic subunit alpha)
- TIMM22 (translocase of inner mitochondrial membrane 22)
- ABL1 (ABL proto-oncogene 1, non-receptor tyrosine kinase)
- TLCD3A (TLC domain containing 3A)
- PDLIM1 (PDZ and LIM domain 1)
- CAPN1 (calpain 1)
- BDH1 (3-hydroxybutyrate dehydrogenase 1)
- ZMIZ1 (zinc finger MIZ-type containing 1)
- PKIG (cAMP-dependent protein kinase inhibitor gamma)

Decreased expression (10):
CDC25B, POLR2I, RALGDS, TBCB, DUSP4, PDCD5, KDM3A, MAP4K4, PRPF38B, SDHAF1
